Silenced gene: C8orf48
Organism: Homo sapiens
Source: CM4AI KOLF21J CRISPRi Gene Perturbation Atlas, Harmonizome

Up-regulated genes (211):
AADACL4, AANAT, ABCA8, ADGRA1, ADIG, ADRB3, APH1A, APIP, AQP6, AQP7, ARL13A, ASIC3, ATXN2L, AVPR1A, BCO1, BIN2, BLNK, BTBD9, C18orf63, C2CD4B, C8orf48, CACNG2, CALD1, CATSPER3, CBLIF,
CCDC198, CCER2, CCL17, CCN2, CD300LF, CELA3B, CENPA, CFAP74, CIB3, CIITA, CLRN2, CNTN1, COMTD1, CPNE6, CST11, CYSLTR1, DAW1, DIP2A, DMP1, DOK5, DQX1, DRC5, DTHD1, ENTHD1, EXOC3L1,
FABP1, FAM161B, FAM9B, FBXO47, FGD2, FGF8, FGFBP1, FHL5, FKBP1C, FOLR1, FOXD3, FSCN2, GABRD, GABRR1, GALR2, GARNL3, GIP, GJA3, GM2A, GOLGA8R, GP1BB, GPR21, GPR85, GREP1, GTSF1,
GUCY2D, H1-6, H2BW1, HAO2, HAPLN2, HBZ, HEATR5B, HPGDS, HSF4, HSPB2, HTD2, HTR4, IFNK, IRAG2, KCNJ9, KCNK18, KIAA1755, KLHL1, LILRB3, LTB, LY6G6C, MB, MCIDAS, MDFIC2, MEOX1,
METRN, MFSD12, MIOX, MS4A12, MS4A6E, MSX2, MYMK, NEUROG3, NFAM1, NHEJ1, NLRP3, NMUR1, NNMT, NPIPB8, NUPR1, NXF2, OGFOD2, OLIG2, OR14J1, OR2J3, OR3A1, OR52E5, OR52N4, OR56B2, OR56B4,
OR6B3, OXGR1, PARD3, PARP3, PARP4, PBOV1, PCDHGB3, PDE7B, PGA5, PLA1A, POF1B, POU6F2, PRKCA, PRR16, PTGFR, PTPN20, PTPRM, PTTG2, RAB44, RAB7B, RAET1G, REG1A, RPL35, RRP36, RSPH10B2,
S100A1, S100A9, SAMD15, SCAF8, SCN3A, SIAH3, SIM2, SLC24A2, SLC2A5, SLC39A10, SLC39A12, SLC39A4, SLC71A1, SLC7A4, SMPD3, SOX2, SPAM1, SPATA25, SPINT3, SPRN, SPRY1, SRPK3, SRSF10, SRSF11, SSTR1,
STARD10, SULT2A1, SYNGR4, SYNJ2, TAF7L, TBC1D26, TBC1D3I, TBPL2, TBX5, TCEA3, TEX35, TEX54, THEM5, TIGIT, TIMM10, TLR1, TMEM184A, TMEM235, TMEM71, TMPRSS12, TNFSF10, TNFSF4, TPST1, TRIM15, UBE2H,
UMODL1, USP11, VCX3B, VPS11, VSIG10L2, WDR64, ZIM2, ZNF28, ZNF283, ZNF467, ZNF831
